LJP007 HCC515 24H-GSK-1059615-3.33
Homo sapiens, Enrichr library LINCS L1000 Chem Pert

Set type: genes differentially expressed after treatment with a drug or compound
Resource: https://clue.io/

Up-regulated or higher (95):
ADAM28, ADGRE5, ATF4, ATP2B1, BEX1, CAMLG, CCNB1IP1, CCNG2, CDIPT, CDKN1B, CLEC2B, CNIH1, COL1A1, COL1A2, COL3A1, COL4A1, COL4A2, COL5A1, COL5A2, CRIP1, CST1, CTDSP2, CXCL13, CXCL9, DDB2,
DNAJC12, EMX2, FAM114A1, FKBP1B, FN1, FOSB, FOXO4, GLUL, GRN, H1-0, H4C11, HDAC6, HLA-E, HMG20B, HMOX1, HSD17B11, IDO1, IDS, IGFBP2, ILK, KLF6, KLHL24, LAMP2, LDOC1, LXN,
MAP7, MARCHF8, MTA1, NEAT1, NFKBIB, NNMT, NPC2, NPTX2, NR3C1, NUPR1, P4HTM, PBXIP1, PDGFC, PIK3IP1, PLXND1, POLR1D, POSTN, PRAF2, RAP1GAP2, RHOB, RIPOR2, SAT1, SELENOP, SEZ6L2, SGCB,
SHC1, SLC25A14, SLC38A2, SLC7A11, SNHG32, SPSB3, STC1, SYT1, TBC1D8, TLR4, TPBG, TPM1, TPP1, TRAK2, TRMT112, TSC22D3, TXNL4B, WDTC1, XYLT1, YIPF2

Down-regulated or lower (124):
- ADCY2 (adenylate cyclase 2)
- AK4 (adenylate kinase 4)
- AKAP12 (A-kinase anchoring protein 12)
- AKR1B10 (aldo-keto reductase family 1 member B10)
- ASF1B (anti-silencing function 1B histone chaperone)
- ATAD2 (ATPase family AAA domain containing 2)
- ATP1B1 (ATPase Na+/K+ transporting subunit beta 1)
- BTG2 (BTG anti-proliferation factor 2)
- CCL2 (C-C motif chemokine ligand 2)
- CCNE2 (cyclin E2)
- CDC25A (cell division cycle 25A)
- CDC45 (cell division cycle 45)
- CDC6 (cell division cycle 6)
- CDK2 (cyclin dependent kinase 2)
- CDK4 (cyclin dependent kinase 4)
- CENPU (centromere protein U)
- CHIC2 (cysteine rich hydrophobic domain 2)
- CRYBG1 (crystallin beta-gamma domain containing 1)
- CTSH (cathepsin H)
- CXCL1 (C-X-C motif chemokine ligand 1)
- DBI (diazepam binding inhibitor, acyl-CoA binding protein)
- DHFR (dihydrofolate reductase)
- DLD (dihydrolipoamide dehydrogenase)
- DMD (dystrophin)
- DNAJC9 (DnaJ heat shock protein family (Hsp40) member C9)
- DST (dystonin)
- DTL (denticleless E3 ubiquitin protein ligase adapter)
- EFEMP1 (EGF-like fibulin extracellular matrix protein 1)
- EXO1 (exonuclease 1)
- EXOSC2 (exosome component 2)
- FABP5 (fatty acid binding protein 5)
- FABP7 (fatty acid binding protein 7)
- FANCI (FA complementation group I)
- FEN1 (flap structure-specific endonuclease 1)
- FERMT1 (FERM domain containing kindlin 1)
- FGFBP1 (fibroblast growth factor binding protein 1)
- FXYD6 (FXYD domain containing ion transport regulator 6)
- GART (phosphoribosylglycinamide formyltransferase, phosphoribosylglycinamide synthetase, phosphoribosylaminoimidazole synthetase)
- GFAP (glial fibrillary acidic protein)
- GINS1 (GINS complex subunit 1)
- GINS2 (GINS complex subunit 2)
- GPM6B (glycoprotein M6B)
- GYG1 (glycogenin 1)
- HELLS (helicase, lymphoid specific)
- HK2 (hexokinase 2)
- HPGD (15-hydroxyprostaglandin dehydrogenase)
- HSPA1A (heat shock protein family A (Hsp70) member 1A)
- IGFBP3 (insulin like growth factor binding protein 3)
- IL33R (interleukin 33 receptor)
- INAVA (innate immunity activator)
- KLK10 (kallikrein related peptidase 10)
- KRT14 (keratin 14)
- KRT15 (keratin 15)
- KRT17 (keratin 17)
- KRT19 (keratin 19)
- KRT5 (keratin 5)
- LTF (lactotransferrin)
- MCM10 (minichromosome maintenance 10 replication initiation factor)
- MCM2 (minichromosome maintenance complex component 2)
- MCM3 (minichromosome maintenance complex component 3)
- MCM4 (minichromosome maintenance complex component 4)
- MCM5 (minichromosome maintenance complex component 5)
- MCM6 (minichromosome maintenance complex component 6)
- MCM7 (minichromosome maintenance complex component 7)
- MELK (maternal embryonic leucine zipper kinase)
- MMP12 (matrix metallopeptidase 12)
- MPZL2 (myelin protein zero like 2)
- MRTO4 (MRT4 homolog, ribosome maturation factor)
- NES (nestin)
- NOLC1 (nucleolar and coiled-body phosphoprotein 1)
- PCLAF (PCNA clamp associated factor)
- PCNA (proliferating cell nuclear antigen)
- PCOLCE2 (procollagen C-endopeptidase enhancer 2)
- PDE4B (phosphodiesterase 4B)
- PDGFRA (platelet derived growth factor receptor alpha)
- PI3 (peptidase inhibitor 3)
- PKIA (cAMP-dependent protein kinase inhibitor alpha)
- PLA2G2A (phospholipase A2 group IIA)
- PNP (purine nucleoside phosphorylase)
- POLE2 (DNA polymerase epsilon 2, accessory subunit)
- PRPF4 (pre-mRNA splicing tri-snRNP complex factor PRPF4)
- PTGDS (prostaglandin D2 synthase)
- PTPRZ1 (protein tyrosine phosphatase receptor type Z1)
- PUF60 (poly(U) binding splicing factor 60)
- RAD51 (RAD51 recombinase)
- RAD51C (RAD51 paralog C)
- RANBP1 (RAN binding protein 1)
- RFC2 (replication factor C subunit 2)
- RFC3 (replication factor C subunit 3)
- RFC5 (replication factor C subunit 5)
- RGS2 (regulator of G protein signaling 2)
- RIOX2 (ribosomal oxygenase 2)
- RPS6KA1 (ribosomal protein S6 kinase A1)
- RRM2 (ribonucleotide reductase regulatory subunit M2)
- S100A7 (S100 calcium binding protein A7)
- S100A9 (S100 calcium binding protein A9)
- S100B (S100 calcium binding protein B)
- S100P (S100 calcium binding protein P)
- SCRG1 (stimulator of chondrogenesis 1)
- SERPINB3 (serpin family B member 3)
- SERPINB5 (serpin family B member 5)
- SFRP1 (secreted frizzled related protein 1)
- SHCBP1 (SHC binding and spindle associated 1)
- SLC43A3 (solute carrier family 43 member 3)
- SLC5A3 (solute carrier family 5 member 3)
- SRSF7 (serine and arginine rich splicing factor 7)
- SYNM (synemin)
- TACSTD2 (tumor associated calcium signal transducer 2)
- TCN1 (transcobalamin 1)
- TFAP2B (transcription factor AP-2 beta)
- TFRC (transferrin receptor)
- TGFBR3 (transforming growth factor beta receptor 3)
- TK1 (thymidine kinase 1)
- TM4SF1 (transmembrane 4 L six family member 1)
- TNC (tenascin C)
- TPD52L1 (TPD52 like 1)
- TRIM14 (tripartite motif containing 14)
- TRIP13 (thyroid hormone receptor interactor 13)
- TSPAN8 (tetraspanin 8)
- TYMS (thymidylate synthetase)
- UCHL3 (ubiquitin C-terminal hydrolase L3)
- UCHL5 (ubiquitin C-terminal hydrolase L5)
- VTCN1 (V-set domain containing T cell activation inhibitor 1)
- ZWINT (ZW10 interacting kinetochore protein)
